Organism: Homo sapiens
Source: Enrichr library LINCS L1000 Chem Pert Consensus Sigs
Set type: genes differentially expressed after treatment with a drug or compound
Resource: https://maayanlab.cloud/sigcom-lincs/#/Download

Up-regulated or higher (249):
A2M, ABLIM1, ACP5, ADARB1, ADGRF5, ADH1B, ADO, AFM, AHNAK, AIMP2, AK4, AKAP12, AKR1B10, AKR1C1, AKR1C2, AKR7A2, ALCAM, ALDH1A3, ALDH3A2, ALDOB, AMMECR1, ANXA1, ANXA10, AOX1, AQP3,
AQP9, ARG1, ARL6IP1, ASGR1, ATP1A1, AUTS2, BEX3, BHMT, BID, BTK, C1R, C4BPA, C7, CACNA2D2, CALB1, CASP1, CBX1, CCL20, CD302, CD36, CD52, CDC25B, CDH5, CDK6, CEMIP,
CEP57, CES1, CH25H, CIAPIN1, CLC, CLEC2B, COL1A2, COL5A1, COL8A1, COLEC12, CPB2, CRISP3, CSF2RB, CSRP2, CTSC, CTSH, CUL3, CXADR, CXCL6, CYCS, CYP2A6, CYP4B1, DBI, DIAPH2, DIO1,
DLC1, DNAJA1, DNAJB1, DPYD, DPYSL3, DUOX2, EFEMP1, EFNB2, EGR2, EGR3, EMP2, ENC1, ENG, EPHX1, F3, FABP1, FBLN5, FBP1, FBXO11, FCER1A, FCGR2B, FOXF1, FSCN1, FTH1, FZD5,
GASK1B, GINS3, GPATCH8, GPX2, GREM1, GSTT1, HACD2, HEG1, HLA-DQA1, HMGCS2, HMGN3, HNMT, HOPX, HSD17B6, HSPA8, IARS2, IER2, IFI16, IKBKE, IL1R1, IL33, IL7R, ITGA4, ITGB3, JPT1,
KANK2, KIF20A, KLF2, KLRB1, KYNU, LAMA4, LAMP3, LCK, LGALS1, LHFPL6, LIMCH1, LMO2, LY96, MAFB, MAOA, MEIS1, MGLL, MMD, MTHFD1, MTMR2, MX2, MYH11, MYO1B, NCK1, NDNF,
NID1, NOLC1, NOTCH2, NQO2, NUP85, NUSAP1, ODC1, ORM1, P2RX5, P3H2, PAH, PALLD, PBX3, PCDH17, PDGFD, PDXDC1, PGAP3, PID1, PIEZO2, PIPOX, PIR, PLA1A, PLAT, PLIN2, PLS3,
PLSCR1, PLSCR3, POLR2I, PPL, PPP2R5E, PPT1, PTEN, PUF60, RBM34, RBMS1, RREB1, RRM2, RUNX3, S100A10, SASH1, SERPINE2, SF3A1, SFTPA2, SGK1, SHCBP1, SKAP2, SLC27A3, SLC2A3, SLC43A3, SLCO1B3,
SLIT2, SNAI2, SORBS2, SORD, SPINK1, SPON2, SPRED2, SQSTM1, SRPRA, SRSF7, STEAP1B, STEAP3, STOM, STUB1, SUCLG2, SULT1A1, SUMO3, TARP, TBC1D4, TBX2, TCF21, TEK, TGFBI, TGOLN2, THBD,
THY1, TIE1, TIMP3, TLR4, TNFAIP3, TNFRSF11B, TRMT5, TRPV2, TSPAN8, TSPYL5, TTC38, TUBB2A, TUBB4B, TUBB6, UGDH, UQCR10, USP7, VANGL1, WNT5A, XRCC5, YWHAB, ZDHHC6, ZNF586, ZWINT

Down-regulated or lower (247):
ABCB1 ABCG2 ABL1 ACADVL ACD ACTB ACYP2 AIM2 AKAP7 ALDH1A1 ALOX5 ANKRD10 ANKRD28 ANXA13 AP3S1 APOD AQP1 AQP8 AREG ARMCX3 ASNS ATP6V1D AUH BAALC BSG
C1QB CA12 CASP2 CCN2 CCND2 CCNG2 CD151 CD163 CD200 CDH10 CDK19 CDK2AP2 CDKN1C CDKN2A CHN2 CHSY1 CKAP4 CKMT2 CLDN3 CLGN CLU COCH COG5 COL15A1 CPB1
CRYAB CSAD CST3 CTSZ CXCL10 CXCL11 CXCL13 CXCL9 CYTL1 DDIT4 DEPTOR DIP2C DNAJB9 DNAJC12 DNAJC6 DPM3 DSP EDN3 EFHD1 EFNA1 EIF2S3 EIF4EBP1 ENPP1 ENPP2 ESR1
F2RL1 FGFR1 FNDC3A FZD6 GADD45G GAL3ST1 GEM GJA1 GNAS GOLPH3L GPX3 HAVCR1 HGD HILPDA HLA-F HMBS ICAM1 ID3 IDO1 IFI27 IFITM1 ITGB4 ITM2A JADE3 KCTD14
KIAA0753 KRT14 KRT17 KRT5 LACTB2 LAMA5 LAMC2 LARP6 LDOC1 LTF MAMLD1 MANF MAP7 MDK MED13L METRN MMP7 MRPS16 MSRA MSRB2 MSX1 MT1E MT1F MT1G MT1M
MTERF3 MUC5B MYL6B MYO5C MZT2A NAPA NEBL NFIB NKX2-2 NOVA1 NR0B1 OGT OPTN OSBPL2 P2RX4 P4HTM PAN2 PCK1 PCSK1N PDE4D PDGFC PERP PLAU PLCB1 PLCL2
PLD3 PNMA8A PPP1CB PPP1R9A PROM1 PRSS3 PSMB9 PSMD2 PTBP2 PTN PTPN13 PXMP2 R3HDM4 RABAC1 RCBTB1 REC8 RELB RGCC RIMS2 RRS1 RTL8A RUBCNL RWDD1 SCN3A SDC3
SEC61B SERPINA1 SERPINA3 SERPINA5 SH3BGR SH3GLB2 SH3TC1 SHMT2 SIGLEC15 SIK1 SIRT3 SLC1A1 SLC26A2 SLC26A3 SLC31A2 SLC38A1 SLC6A8 SLC75A1 SLC7A5 SMOX SMPDL3B SNRPB SOD2 SOX9 SPON1
SRC SRGN SSR3 SSX2IP ST18 STK32B STK39 STX1A SYNGR3 SYT1 TAP1 TBC1D1 TBC1D9 TCF4 TESC TEX10 TFPI2 TIMM17B TIMM9 TJP2 TMPRSS3 TNFAIP8 TNFRSF12A TPBG TPD52L1
TRH TRPS1 TSPAN13 TSPAN5 TST TTLL7 TXNIP UCHL1 UFM1 UGT8 ULK1 VCAM1 VEGFA VPS72 WDR45 XPNPEP1 ZBED2 ZEB1 ZNF107 ZNF117 ZNF185 ZNF189

Gene set: Hydralazine
